# CPC007 HT29 24H-BRD-K25150581-10.0

Organism: Homo sapiens
Source: Enrichr library LINCS L1000 Chem Pert
Set type: genes differentially expressed after treatment with a drug or compound
Resource: https://clue.io/

Up-regulated or higher (63):
- AIF1 (allograft inflammatory factor 1)
- ALG6 (ALG6 alpha-1,3-glucosyltransferase)
- APEH (acylaminoacyl-peptide hydrolase)
- API5 (apoptosis inhibitor 5)
- ARID1A (AT-rich interaction domain 1A)
- ATG4A (autophagy related 4A cysteine peptidase)
- CCKAR (cholecystokinin A receptor)
- CEP104 (centrosomal protein 104)
- CMAS (cytidine monophosphate N-acetylneuraminic acid synthetase)
- CRCT1 (cysteine rich C-terminal 1)
- CRYGC (crystallin gamma C)
- CTSS (cathepsin S)
- CTSZ (cathepsin Z)
- CYP2E1 (cytochrome P450 family 2 subfamily E member 1)
- DKFZP434A062 (uncharacterized LOC26102)
- DNAJC9 (DnaJ heat shock protein family (Hsp40) member C9)
- DTX2 (deltex E3 ubiquitin ligase 2)
- EFCAB14 (EF-hand calcium binding domain 14)
- FKBP1A (FKBP prolyl isomerase 1A)
- GATA3 (GATA binding protein 3)
- HAVCR1 (hepatitis A virus cellular receptor 1)
- HES1 (hes family bHLH transcription factor 1)
- HUS1 (HUS1 checkpoint clamp component)
- IDH1 (isocitrate dehydrogenase (NADP(+)) 1)
- IDUA (alpha-L-iduronidase)
- IFT122 (intraflagellar transport 122)
- IL1R1 (interleukin 1 receptor type 1)
- ITGA2B (integrin subunit alpha 2b)
- ITPR1 (inositol 1,4,5-trisphosphate receptor type 1)
- JMJD7 (jumonji domain containing 7)
- KAZALD1 (Kazal type serine peptidase inhibitor domain 1)
- KIAA0509
- KIAA0513 (KIAA0513)
- KIAA0894
- KRT31 (keratin 31)
- LAMP2 (lysosome associated membrane protein 2)
- LGR4 (leucine rich repeat containing G protein-coupled receptor 4)
- LMX1B (LIM homeobox transcription factor 1 beta)
- MAP4K1 (mitogen-activated protein kinase kinase kinase kinase 1)
- MARF1 (meiosis regulator and mRNA stability factor 1)
- MATCAP2 (microtubule associated tyrosine carboxypeptidase 2)
- MOG (myelin oligodendrocyte glycoprotein)
- NAV2 (neuron navigator 2)
- NRXN3 (neurexin 3)
- OR10J1 (olfactory receptor family 10 subfamily J member 1)
- P2RY13 (purinergic receptor P2Y13)
- PCLAF (PCNA clamp associated factor)
- PLXNA1 (plexin A1)
- PRPF18 (pre-mRNA processing factor 18)
- PRPF40A (pre-mRNA processing factor 40A)
- PRR16 (proline rich 16)
- PSG3 (pregnancy specific beta-1-glycoprotein 3)
- PSME4 (proteasome activator subunit 4)
- PYCR3 (pyrroline-5-carboxylate reductase 3)
- RNASEH2A (ribonuclease H2 subunit A)
- STAMBP (STAM binding protein)
- TCF3 (transcription factor 3)
- TMEM161A (transmembrane protein 161A)
- WDR7 (WD repeat domain 7)
- ZNF821 (zinc finger protein 821)
- ZNF83 (zinc finger protein 83)
- ZNF862 (zinc finger protein 862)
- ZWINT (ZW10 interacting kinetochore protein)

Down-regulated or lower (21):
HBB, HEBP2, BACH1, DYNLL1, BMP7, EMC7, FKBP4, ARHGAP33, EHD1, EIF5A, CEP83, CLEC7A, CYLD, GP2, ITFG1, TIPARP, MSRA, RNH1, CORIN, H3C11, CLCNKB
